Gene set: CPC001 VCAP 6H-isoxsuprine hydrochloride-10.0
Species: Homo sapiens
Database: Enrichr library LINCS L1000 Chem Pert
Set type: genes differentially expressed after treatment with a drug or compound
Resource: https://clue.io/

Up-regulated or higher (7):
COPZ2 APBB2 TNIP1 SMNDC1 GLP2R CUL9 ATP5PF

Down-regulated or lower (15):
RPL18, PLXNA1, CA6, DSG2, ZNF329, KCNK7, DBI, APOBEC3G, ARHGAP32, ABCE1, DLGAP1, PPP1R14B, NAXD, PLEKHH3, DGCR6L
